Organism: Homo sapiens
Source: Enrichr library RNAseq Automatic GEO Signatures Human
Set type: genes differentially expressed between conditions of a GEO RNA-seq study

Up-regulated or higher (250):
KCNJ8, RP11-458D21.5, CYP3A43, FXYD5, PPIC, AC011841.1, RIPOR1, AP005901.1, CCDC191, NPIPB6, CEP97, FAM9C, LAIR1, GPR4, IL13RA1, LIMA1, CCDC116, DSG2, KMT5C, CTAGE8, ZC3H12A, MEI1, DPYSL5, RP11-1212A22.1, RP11-147I3.1,
SLC23A3, ARHGEF38, RP3-461F17.3, FMO1, RIMS3, RP5-874C20.8, DUX4L50, EID3, STRA6, CYP4F30P, ARL4A, SPDEF, NOTCH2NLA, PAPSS1, GPR21, PFDN2, AK1, TMEM52B, LHX9, PIPSL, KRT80, SP6, NFIX, NPNT, SPICE1,
AC245100.1, CCDC150, SPATA1, DENND2B, HPF1, UPK3BL1, AC011043.2, KLF6, IARS2P1, RPS10P16, ARL17A, SPANXN1, RP11-79L9.2, FITM1, STAT5A, TPTE2, HELZ2, ZC2HC1A, THRA, GIMAP1, CH17-258A22.4, BCL9L, RP11-5N19.3, RP11-383J24.2, PAWR,
RPS2P5, FAHD2CP, SKA2, RTTN, FBN2, RP11-12A20.7, PPEF2, CAMK4, SNTN, FANCE, GOLGA6L4, ARHGAP8, XIRP1, CERS4, RP11-46A10.6, TMCO2, RP11-571M6.15, CMBL, SMN1, RP11-548K12.1, AC129778.2, LOC102724594, RALB, XKR5, TMEM150C,
HSD17B6, HPS3, STAC2, GATD3, TBATA, TRIM6, SACK1B, RP11-55J15.2, CATIP, ITGB8, CPZ, B3GNT8, KRT39, ECHDC3, UQCRFS1P1, LEFTY1, SDHCP3, DLK1, SNX20, SH3BP4, GNG4, FHL3, F8A1, KLRK1, CCDC8,
ZNF486, HERC3, WDR64, RP1-152L7.5, PIK3R3, CDHR4, TMEM54, RP11-648O15.1, RAB27B, GPR12, TACC1, ADCY5, PCDH1, PRRT4, CPHL1P, TERB1, COL6A2, HES2, ALG1L2, EPX, FAM186A, FRMD6, RUMY3, ZNF75A, DENND2A,
RNF144B, WNT7B, RS1, SLAMF7, RP11-390M11.1, CXCR5, RAB5C, CYP4A22, TEX30, HSP90AB7P, PM20D1, LZTS1, STAT3, WARS2P1, CTD-3092A11.1, FLG2, CELF4, JUNB, TUBB4B, PLLP, FRRS1, H4C10P, CABP1, RNF225, LAT,
ACTG1P24, SLC25A48, AGR2, YRDCP2, CTDP1, HAPLN1, CCDC74A, NHS, SCN4A, ZAN, RP1-315G1.1, AGFG2, TMC1, ADRA2C, TMEM132A, RPL3P2, DUSP5, NYNRIN, RIMS1, TULP2, PASK, HHAT, DKKL1, GALNTL6, UBP1,
QRFP, SMG1P4, TPK1, PCDH11Y, AK4P6, KYAT3, TNFAIP8, COLEC11, GREP1, AS3MT, H1-12P, CD33, RPL9P8, ELOA3P, DNAH14, TAS2R9, GLP1R, RAD54B, SELENBP1, GCNT1P1, PALM, KNSTRN, LURAP1, TRGC1, NAMPTP1,
USP2, F8, HTR2C, ARL4D, RP11-141C7.3, GTSE1, ATF6B, BHMT2, RUMY2, SULF1, VENTXP4, FAM81B, RP11-180P8.4, TMEM98, IFI27, S100A4, ZDHHC8BP, PKLR, TMEM45B, ARG1, MAGED4B, YPEL5P2, XG, RP11-271K11.5, RP11-71C5.2

Down-regulated or lower (250):
AC004381.8, AC004813.1, AC005363.9, AC007325.1, AC024937.2, AC139103.1, ACOT2, ACOT4, ACOT6, ADAMTSL5, ADRB1, ADTRP, AGAP10P, AL023875.1, ANPEP, ANXA9, APOC2, ARL2BP, ARL8A, AZU1, B4GALT1, BAG1, BAMBI, BARX2, BATF,
BCL2, BORCS7-ASMT, C19orf33, C1orf162, CA12, CAP1P2, CAPN7, CASP7, CASQ2, CASTOR1, CAV2, CCDC88C, CD276, CDC42EP1, CDK6, CEP55, CGB7, CH17-5A7.1, CHGB, CHSY1, CLUL1, CNGB1, CNTROB, COL1A1, CRIPTOP6,
CT62, CTAGE4, CTD-2192J16.17, CYCSP52, CYP1B1, DECR2, DEGS2, DHX40P1, DIRAS1, DLC1, DMRT2, DPM2, EEIG1, EGLN2, ELOVL2, ENO1P4, ENOX2, EVL, F5, F8A2, FAM184B, FAM185BP, FAM187A, FAT4, FCMR,
FKBP4, FMN1, FOXC1, FOXN1, FREM2, FZD7, GABRA4, GAD1, GCM1, GFAP, GLS, GNAO1, GPR37L1, GPRIN1, GREB1, GSC, HAAO, HAUS1, HLA-DRB1, HLA-DRB6, HM190170.1, HNRNPA1P49, HSPB8, IGFBP4, IL12A,
IL19, IL20, IL24, INHBB, IRS2, ITGB7, JAZF1, KCNC1, KCNK15, KCNK5, KCNK6, KCTD6, KLF10, KRT10-AS1, KRT24, KRT89P, LDB3, LFNG, LRG1, LRRC37A, LSM12, MAML3, MANEAL, MAP3K8, MED28P1,
MEMO1P1, MICB, MICOS10, MINAR1, MINDY1, MLPH, MTCP1, MTND4P14, MUTYH, MYBL1, MYC, MYOF, NAT9, NBPF1, NFATC2, NHSL1, NMRK1, NPY1R, NPY5R, NPY6RP, OR8R1P, P4HA2, PADI4, PCBP2P1, PDLIM3,
PDLIM4, PFKFB3, PGR, PIGW, PLA2G15, PLEKHG6, PLGLB2, POC1B-GALNT4, PREX2, PRKCE, PRMT7, PRNP, RAB31, RAB37, RARA, RARRES1, RARRES2P4, RBM24, RGPD8, RHOU, RIMBP3C, RIOX1, RNF223, RP11-111H13.1, RP11-295K3.1,
RP11-343C2.10, RP11-347C12.3, RP11-356C4.6, RP11-371A22.1, RP11-383G6.4, RP11-48B14.1, RP11-536L3.4, RP11-564A8.4, RP11-564A8.8, RP11-575G13.2, RP11-611O2.2, RP11-777F6.3, RP11-894J14.5, RP3-468K18.6, RP4-559A3.7, RPL13AP3, RPL7P26, RUSC2, SCNN1A, SEMA3G, SEPTIN7P1, SERPINB9, SFXN2, SGK1, SIAH2,
SKIL, SLC22A4, SLC22A5, SLC25A24, SLC25A25, SLC7A5, SLITRK4, SMAD7, SMG1P6, SOCS3, SPATA9, SSR3, ST3GAL5, ST8SIA6, STARD10, SUN1, SV2B, SYCP2L, SYCP3, SYT12, SYTL5, TAX1BP1, TBC1D27P, TECRL, TFF1,
THBS1, TMA16, TOB1, TPBG, TPD52L1, TPSB2, TSKU, TUBA3D, TUBB8, UBTD1, UBXN8, UNC119, UPB1, VDR, VNN3P, WNT16, WWC1, XBP1, YIF1B, ZBTB40, ZBTB45P2, ZNF155, ZNF462, ZNF703, ZNF71

Gene set: Separation Ligand-Activated Licenses Cooperative GSE99539 1
Study: GSE99539
